# Nateglinide

Organism: Homo sapiens
Source: Harmonizome dataset DeepCoverMOA Drug Mechanisms of Action
Set type: drug perturbation
Association: gene-small molecule associations by differential expression of gene following small molecule perturbation
Measurement: protein expression by mass spectrometry

High expression (100):
- GREB1 (growth regulating estrogen receptor binding 1)
- PIP (prolactin induced protein)
- DNAH6 (dynein axonemal heavy chain 6)
- TRIM29 (tripartite motif containing 29)
- FBXW8 (F-box and WD repeat domain containing 8)
- KICS2 (KICSTOR subunit 2)
- KMT2B (lysine methyltransferase 2B)
- RGN (regucalcin)
- RAD52 (RAD52 DNA repair protein)
- MYH16 (myosin heavy chain 16)
- ABCA3 (ATP binding cassette subfamily A member 3)
- SRSF8 (serine and arginine rich splicing factor 8)
- CNPY2 (canopy FGF signaling regulator 2)
- IGFN1 (immunoglobulin like and fibronectin type III domain containing 1)
- WDR20 (WD repeat domain 20)
- SCAND3 (SCAN domain containing 3)
- ESAM (endothelial cell adhesion molecule)
- HAS3 (hyaluronan synthase 3)
- SPPL2A (signal peptide peptidase like 2A)
- DENND2B (DENN domain containing 2B)
- FKBP1A (FKBP prolyl isomerase 1A)
- PNPO (pyridoxamine 5'-phosphate oxidase)
- PRKD3 (protein kinase D3)
- ONECUT3 (one cut homeobox 3)
- DYNLT3 (dynein light chain Tctex-type 3)
- MT-ATP6 (mitochondrially encoded ATP synthase 6)
- CD81 (CD81 molecule)
- NIPSNAP1 (nipsnap homolog 1)
- LTN1 (listerin E3 ubiquitin protein ligase 1)
- SNRPD1 (small nuclear ribonucleoprotein D1 polypeptide)
- SUMO1 (small ubiquitin like modifier 1)
- EXOSC2 (exosome component 2)
- KLHL5 (kelch like family member 5)
- NPHP3 (nephrocystin 3)
- SPCS1 (signal peptidase complex subunit 1)
- TFCP2 (transcription factor CP2)
- ZNF263 (zinc finger protein 263)
- PGPEP1 (pyroglutamyl-peptidase I)
- NFYA (nuclear transcription factor Y subunit alpha)
- PAAF1 (proteasomal ATPase associated factor 1)
- FKBP2 (FKBP prolyl isomerase 2)
- ZNF185 (zinc finger protein 185 with LIM domain)
- SLC3A2 (solute carrier family 3 member 2)
- ROGDI (rogdi atypical leucine zipper)
- IFFO2 (intermediate filament family orphan 2)
- TSLIG3C (tRNA splicing ligase complex subunit 3C)
- CEPT1 (choline/ethanolamine phosphotransferase 1)
- PRDM10 (PR/SET domain 10)
- B2M (beta-2-microglobulin)
- ZNF320 (zinc finger protein 320)
- GLI2 (GLI family zinc finger 2)
- EEIG1 (estrogen-induced osteoclastogenesis regulator 1)
- USP11 (ubiquitin specific peptidase 11)
- MGLL (monoglyceride lipase)
- TMPO (thymopoietin)
- S100A4 (S100 calcium binding protein A4)
- POLR1D (RNA polymerase I and III subunit D)
- SPIRE1 (spire type actin nucleation factor 1)
- DHDDS (dehydrodolichyl diphosphate synthase subunit)
- NOP10 (NOP10 ribonucleoprotein)
- ATPAF2 (ATP synthase mitochondrial F1 complex assembly factor 2)
- ADISSP (adipose secreted signaling protein)
- IDH3G (isocitrate dehydrogenase (NAD(+)) 3 non-catalytic subunit gamma)
- SELENOI (selenoprotein I)
- RPL30 (ribosomal protein L30)
- ELOC (elongin C)
- WNT10B (Wnt family member 10B)
- PIGH (phosphatidylinositol glycan anchor biosynthesis class H)
- RNF2 (ring finger protein 2)
- BSG (basigin (Ok blood group))
- YBX3 (Y-box binding protein 3)
- DCHS1 (dachsous cadherin-related 1)
- E2F8 (E2F transcription factor 8)
- PPP3CB (protein phosphatase 3 catalytic subunit beta)
- HNRNPA2B1 (heterogeneous nuclear ribonucleoprotein A2/B1)
- KCTD5 (potassium channel tetramerization domain containing 5)
- ETAA1 (ETAA1 activator of ATR kinase)
- ZNF91 (zinc finger protein 91)
- MTCH2 (mitochondrial carrier 2)
- FKBP4 (FKBP prolyl isomerase 4)
- COPS7A (COP9 signalosome subunit 7A)
- XDH (xanthine dehydrogenase)
- PPARD (peroxisome proliferator activated receptor delta)
- ZBTB1 (zinc finger and BTB domain containing 1)
- PSPH (phosphoserine phosphatase)
- SKIL (SKI like proto-oncogene)
- MICOS10 (mitochondrial contact site and cristae organizing system subunit 10)
- RPGR (retinitis pigmentosa GTPase regulator)
- MAIP1 (matrix AAA peptidase interacting protein 1)
- PRKACB (protein kinase cAMP-activated catalytic subunit beta)
- EIF4E2 (eukaryotic translation initiation factor 4E family member 2)
- STX12 (syntaxin 12)
- SLC41A1 (solute carrier family 41 member 1)
- MTIF3 (mitochondrial translational initiation factor 3)
- LIN7A (lin-7 cell polarity scaffold A)
- RPA2 (replication protein A2)
- WDR6 (WD repeat domain 6)
- SLC25A30 (solute carrier family 25 member 30)
- SPINT2 (serine peptidase inhibitor, Kunitz type 2)
- BRCC3 (BRCA1/BRCA2-containing complex subunit 3)

Low expression (99):
- GATC (glutamyl-tRNA amidotransferase subunit C)
- HELQ (helicase, POLQ like)
- TAPT1 (transmembrane anterior posterior transformation 1)
- MEGF8 (multiple EGF like domains 8)
- LMLN (leishmanolysin like peptidase)
- ZFP30 (ZFP30 zinc finger protein)
- ZNF628 (zinc finger protein 628)
- FBXW7 (F-box and WD repeat domain containing 7)
- CASP9 (caspase 9)
- NFYB (nuclear transcription factor Y subunit beta)
- COA4 (cytochrome c oxidase assembly factor 4 homolog)
- CEMIP (cell migration inducing hyaluronidase 1)
- BTG3 (BTG anti-proliferation factor 3)
- METTL4 (methyltransferase 4, N6-adenosine)
- POMP (proteasome maturation protein)
- TBC1D32 (TBC1 domain family member 32)
- TRAF3IP2 (TRAF3 interacting protein 2)
- NPDC1 (neural proliferation, differentiation and control 1)
- DYNC2LI1 (dynein cytoplasmic 2 light intermediate chain 1)
- NOL3 (nucleolar protein 3)
- ZNF408 (zinc finger protein 408)
- XTBD1 (XRN2 binding domain containing 1)
- JAK2 (Janus kinase 2)
- CLIC3 (CLIC family member 3)
- YAF2 (YY1 associated factor 2)
- ZXDB (zinc finger X-linked duplicated B)
- ELF4 (E74 like ETS transcription factor 4)
- ANTXR2 (ANTXR cell adhesion molecule 2)
- NR4A2 (nuclear receptor subfamily 4 group A member 2)
- BHMT (betaine--homocysteine S-methyltransferase)
- MED10 (mediator complex subunit 10)
- GNB5 (G protein subunit beta 5)
- PXYLP1 (2-phosphoxylose phosphatase 1)
- ZNF12 (zinc finger protein 12)
- KSR2 (kinase suppressor of ras 2)
- TSTD1 (thiosulfate sulfurtransferase like domain containing 1)
- S100A14 (S100 calcium binding protein A14)
- BLTP1 (bridge-like lipid transfer protein family member 1)
- RAB11FIP4 (RAB11 family interacting protein 4)
- TBC1D16 (TBC1 domain family member 16)
- PLEC (plectin)
- NR4A1 (nuclear receptor subfamily 4 group A member 1)
- SPIDR (scaffold protein involved in DNA repair)
- WDR25 (WD repeat domain 25)
- KLHL20 (kelch like family member 20)
- CMC4 (C-X9-C motif containing 4)
- TOX2 (TOX high mobility group box family member 2)
- LYPLA2 (lysophospholipase 2)
- DNAAF9 (dynein axonemal assembly factor 9)
- USP27X (ubiquitin specific peptidase 27 X-linked)
- ANKS6 (ankyrin repeat and sterile alpha motif domain containing 6)
- C2orf76 (chromosome 2 open reading frame 76)
- CCDC9B (coiled-coil domain containing 9B)
- ZBTB4 (zinc finger and BTB domain containing 4)
- SCNN1A (sodium channel epithelial 1 subunit alpha)
- IFNAR1 (interferon alpha and beta receptor subunit 1)
- ANKRD13B (ankyrin repeat domain 13B)
- CYB5A (cytochrome b5 type A)
- FKRP (fukutin related protein)
- TMEM102 (transmembrane protein 102)
- TRAF5 (TNF receptor associated factor 5)
- KIF26A (kinesin family member 26A)
- ATP6V1F (ATPase H+ transporting V1 subunit F)
- F13A1 (coagulation factor XIII A chain)
- NOTCH3 (notch receptor 3)
- CDKN1B (cyclin dependent kinase inhibitor 1B)
- GALT (galactose-1-phosphate uridylyltransferase)
- KIF1B (kinesin family member 1B)
- ADAMTS14 (ADAM metallopeptidase with thrombospondin type 1 motif 14)
- RAB27B (RAB27B, member RAS oncogene family)
- LAPTM4A (lysosomal protein transmembrane 4 alpha)
- TMUB2 (transmembrane and ubiquitin like domain containing 2)
- ZBED8L (ZBED8 like)
- TACSTD2 (tumor associated calcium signal transducer 2)
- ERVMER34-1 (endogenous retrovirus group MER34 member 1, envelope)
- TMEM147 (transmembrane protein 147)
- ZNF16 (zinc finger protein 16)
- CCNF (cyclin F)
- SLC1A1 (solute carrier family 1 member 1)
- SUPT7L (SPT7 like, STAGA complex subunit gamma)
- MID2 (midline 2)
- DOCK11 (dedicator of cytokinesis 11)
- RHBDD1 (rhomboid domain containing 1)
- COMMD8 (COMM domain containing 8)
- IFIT1 (interferon induced protein with tetratricopeptide repeats 1)
- HSPG2 (heparan sulfate proteoglycan 2)
- METTL25 (methyltransferase like 25)
- ZNF319 (zinc finger protein 319)
- AGPAT2 (1-acylglycerol-3-phosphate O-acyltransferase 2)
- ADIRF (adipogenesis regulatory factor)
- NR1H2 (nuclear receptor subfamily 1 group H member 2)
- BAG4 (BAG cochaperone 4)
- VCF1 (VCP nuclear cofactor family member 1)
- DEDD (death effector domain containing)
- RGPD2 (RANBP2 like and GRIP domain containing 2)
- CHKB (choline kinase beta)
- BAHD1 (bromo adjacent homology domain containing 1)
- TUSC2 (tumor suppressor 2, mitochondrial calcium regulator)
- PRXL2C (peroxiredoxin like 2C)

Link: https://pubchem.ncbi.nlm.nih.gov/compound/5311309
